CPC010 MCF7 6H-8-{[2-oxo-2-(1-pyrrolidinyl)ethyl]thio}quinoline-10.0
Homo sapiens, Enrichr library LINCS L1000 Chem Pert

Set type: genes differentially expressed after treatment with a drug or compound
Resource: https://clue.io/

Up-regulated or higher (79):
GYG2, TSR3, DDX31, NRP2, GFAP, HSBP1, STIMATE, ERC2-IT1, ZNF821, PKP3, INVS, CIB2, DTL, ERLIN1, B4GALT1, CYB5R2, TAF1A, IL15, DEXI, ELAVL1, C6orf62, CCR9, ZNF329, NTRK2, CHMP1B,
ADH5, GRID2, FAM234B, FAM149B1, TNK2, PRY, CNPY2, CRY2, GRN, CTRB2, CDHR1, NOTCH1, RAD50, ARL6IP1, HEMK1, ITFG2, RANBP2, YJU2, ZNF586, B3GALT2, B3GALT4, CUL9, GRM1, BRAP, IL17RC,
KAZN, CCDC22, CD68, GLUL, MBNL1, IL16, BAZ2A, ASRGL1, ATP6V0E1, ERBB3, KCNMA1, CLDN7, ABHD2, ETV2, PTK2B, ADRA1A, EMILIN1, KLC2, EI24, DBH, DPM3, HMBS, MYDGF, PTBP2, ZC3H7B,
DYNC1LI2, RNF34, TBC1D1, ADAM18

Down-regulated or lower (63):
- ZWILCH (zwilch kinetochore protein)
- DNAJC16 (DnaJ heat shock protein family (Hsp40) member C16)
- HUNK (hormonally up-regulated Neu-associated kinase)
- PDE4DIP (phosphodiesterase 4D interacting protein)
- P2RY2 (purinergic receptor P2Y2)
- KIAA0509
- ZXDC (ZXD family zinc finger C)
- CXCR5 (C-X-C motif chemokine receptor 5)
- MLEC (malectin)
- ITCH (itchy E3 ubiquitin protein ligase)
- TALDO1 (transaldolase 1)
- ZNHIT6 (zinc finger HIT-type containing 6)
- COPS8 (COP9 signalosome subunit 8)
- LRP10 (LDL receptor related protein 10)
- RBCK1 (RANBP2-type and C3HC4-type zinc finger containing 1)
- ALDOC (aldolase, fructose-bisphosphate C)
- TSPAN3 (tetraspanin 3)
- ZWINT (ZW10 interacting kinetochore protein)
- HRH3 (histamine receptor H3)
- ALPK1 (alpha kinase 1)
- ZSCAN5A (zinc finger and SCAN domain containing 5A)
- ARSD (arylsulfatase D)
- ZSWIM1 (zinc finger SWIM-type containing 1)
- IDH3A (isocitrate dehydrogenase (NAD(+)) 3 catalytic subunit alpha)
- HUS1 (HUS1 checkpoint clamp component)
- ADAMTS7 (ADAM metallopeptidase with thrombospondin type 1 motif 7)
- TARBP1 (tRNA guanosine 2 -O-methyltransferase TARBP1)
- CCDC33 (coiled-coil domain containing 33)
- PFKL (phosphofructokinase, liver type)
- CD3G (CD3 gamma subunit of T-cell receptor complex)
- OXA1L (OXA1L mitochondrial inner membrane insertase)
- TAF6 (TATA-box binding protein associated factor 6)
- ZNHIT3 (zinc finger HIT-type containing 3)
- CASC3 (CASC3 exon junction complex subunit)
- CCDC40 (coiled-coil domain 40 molecular ruler complex subunit)
- P2RY14 (purinergic receptor P2Y14)
- ZNF783 (zinc finger protein 783)
- RAB11B (RAB11B, member RAS oncogene family)
- YRDC (yrdC N6-threonylcarbamoyltransferase domain containing)
- HRH1 (histamine receptor H1)
- ZNHIT2 (zinc finger HIT-type containing 2)
- TAX1BP1 (Tax1 binding protein 1)
- TNFRSF21 (TNF receptor superfamily member 21)
- BEX4 (brain expressed X-linked 4)
- ANKRD49 (ankyrin repeat domain 49)
- EPHA3 (EPH receptor A3)
- ATP9A (ATPase phospholipid transporting 9A)
- GRIA4 (glutamate ionotropic receptor AMPA type subunit 4)
- TANC2 (tetratricopeptide repeat, ankyrin repeat and coiled-coil containing 2)
- CCP110 (centriolar coiled-coil protein 110)
- JADE2 (jade family PHD finger 2)
- TIMM9 (translocase of inner mitochondrial membrane 9)
- NPAS2 (neuronal PAS domain protein 2)
- ZNF79 (zinc finger protein 79)
- ZXDB (zinc finger X-linked duplicated B)
- CMKLR1 (chemerin chemokine-like receptor 1)
- ZSCAN18 (zinc finger and SCAN domain containing 18)
- CD4 (CD4 molecule)
- ZSCAN2 (zinc finger and SCAN domain containing 2)
- HAB1
- ASMT (acetylserotonin O-methyltransferase)
- NRXN2 (neurexin 2)
- ZNF787 (zinc finger protein 787)
